PF-01378883-00-6410
Homo sapiens, Harmonizome dataset CMAP Signatures of Differentially Expressed Genes for Small Molecules

Set type: small molecule perturbation
Association: gene-small molecule associations by differential expression of gene following small molecule perturbation
Measurement: gene expression by microarray

Increased expression (100):
- ABCB8 (ATP binding cassette subfamily B member 8)
- AKR1C1 (aldo-keto reductase family 1 member C1)
- ANKLE2 (ankyrin repeat and LEM domain containing 2)
- APOL6 (apolipoprotein L6)
- APOLD1 (apolipoprotein L domain containing 1)
- ARHGEF16 (Rho guanine nucleotide exchange factor 16)
- ASTN2 (astrotactin 2)
- ATP2C2 (ATPase secretory pathway Ca2+ transporting 2)
- ATP6V0E1 (ATPase H+ transporting V0 subunit e1)
- ATP6V1G2 (ATPase H+ transporting V1 subunit G2)
- ATP9A (ATPase phospholipid transporting 9A)
- B3GAT3 (beta-1,3-glucuronyltransferase 3)
- C8ORF60
- CAPN10 (calpain 10)
- CASZ1 (castor zinc finger 1)
- CCHCR1 (coiled-coil alpha-helical rod protein 1)
- CD82 (CD82 molecule)
- CFAP69 (cilia and flagella associated protein 69)
- CHD3 (chromodomain helicase DNA binding protein 3)
- CHRDL1 (chordin like 1)
- CISH (cytokine inducible SH2 containing protein)
- CLEC11A (C-type lectin domain containing 11A)
- CLN8 (CLN8 transmembrane ER and ERGIC protein)
- CUL7 (cullin 7)
- CUZD1 (CUB and zona pellucida like domains 1)
- DDR1-DT (DDR1 divergent transcript)
- DNAJB12 (DnaJ heat shock protein family (Hsp40) member B12)
- DNAJB9 (DnaJ heat shock protein family (Hsp40) member B9)
- DOCK5 (dedicator of cytokinesis 5)
- DOCK6 (dedicator of cytokinesis 6)
- ECE1 (endothelin converting enzyme 1)
- ECM1 (extracellular matrix protein 1)
- ELF4 (E74 like ETS transcription factor 4)
- ERP44 (endoplasmic reticulum protein 44)
- FAM50B (family with sequence similarity 50 member B)
- G3BP1 (G3BP stress granule assembly factor 1)
- GABARAPL1 (GABA type A receptor associated protein like 1)
- GAS7 (growth arrest specific 7)
- GLS2 (glutaminase 2)
- GPM6B (glycoprotein M6B)
- HSF2 (heat shock transcription factor 2)
- IFT122 (intraflagellar transport 122)
- IFT27 (intraflagellar transport 27)
- IKZF5 (IKAROS family zinc finger 5)
- IL7 (interleukin 7)
- MAP2K5 (mitogen-activated protein kinase kinase 5)
- MAPK11 (mitogen-activated protein kinase 11)
- MDFIC (MyoD family inhibitor domain containing)
- MOCS3 (molybdenum cofactor synthesis 3)
- MSL3 (MSL complex subunit 3)
- MTCL2 (microtubule crosslinking factor 2)
- MYH14 (myosin heavy chain 14)
- NAB2 (NGFI-A binding protein 2)
- NEK11 (NIMA related kinase 11)
- NPFFR1 (neuropeptide FF receptor 1)
- NPR2 (natriuretic peptide receptor 2)
- NR2C1 (nuclear receptor subfamily 2 group C member 1)
- OAS1 (2'-5'-oligoadenylate synthetase 1)
- OASL (2'-5'-oligoadenylate synthetase like)
- PACS1 (phosphofurin acidic cluster sorting protein 1)
- PADI1 (peptidyl arginine deiminase 1)
- PAIP2B (poly(A) binding protein interacting protein 2B)
- PAQR6 (progestin and adipoQ receptor family member 6)
- PCOLCE (procollagen C-endopeptidase enhancer)
- PDGFRA (platelet derived growth factor receptor alpha)
- PFDN4 (prefoldin subunit 4)
- PLK3 (polo like kinase 3)
- PRKAR1B (protein kinase cAMP-dependent type I regulatory subunit beta)
- PRR4 (proline rich 4)
- PRRC2B (proline rich coiled-coil 2B)
- PRSS16 (serine protease 16)
- PSMB9 (proteasome 20S subunit beta 9)
- PTK6 (protein tyrosine kinase 6)
- RAB17 (RAB17, member RAS oncogene family)
- REPS1 (RALBP1 associated Eps domain containing 1)
- RGP1 (RGP1 partner of RAB6A GEF complex)
- RHOBTB2 (Rho related BTB domain containing 2)
- RNF122 (ring finger protein 122)
- SBF1 (SET binding factor 1)
- SKIC8 (SKI8 subunit of superkiller complex)
- SPN (sialophorin)
- ST20 (suppressor of tumorigenicity 20)
- STK17A (serine/threonine kinase 17a)
- STS (steroid sulfatase)
- TFAP4 (transcription factor AP-4)
- TFDP2 (transcription factor Dp-2)
- TIMM8A (translocase of inner mitochondrial membrane 8A)
- TMEM231 (transmembrane protein 231)
- TNFAIP1 (TNF alpha induced protein 1)
- TRAIP (TRAF interacting protein)
- TRPM4 (transient receptor potential cation channel subfamily M member 4)
- TSC22D4 (TSC22 domain family member 4)
- TUBA3C (tubulin alpha 3c)
- U2SURP (U2 snRNP associated SURP domain containing)
- UBOX5 (U-box domain containing 5)
- WSB1 (WD repeat and SOCS box containing 1)
- YTHDC1 (YTH N6-methyladenosine RNA binding protein C1)
- ZNF37BP (zinc finger protein 37B, pseudogene)
- ZNF74 (zinc finger protein 74)
- ZNHIT2 (zinc finger HIT-type containing 2)

Decreased expression (99):
- DMBT1 (deleted in malignant brain tumors 1)
- SMARCD3 (SWI/SNF related BAF chromatin remodeling complex subunit D3)
- CHI3L2 (chitinase 3 like 2)
- MAP3K2 (mitogen-activated protein kinase kinase kinase 2)
- TRIM25 (tripartite motif containing 25)
- CCDC71 (coiled-coil domain containing 71)
- CD80 (CD80 molecule)
- TMEM209 (transmembrane protein 209)
- GDPD3 (glycerophosphodiester phosphodiesterase domain containing 3)
- DPF1 (double PHD fingers 1)
- ARL15 (ARF like GTPase 15)
- ARSA (arylsulfatase A)
- RABL6 (RAB, member RAS oncogene family like 6)
- APBB1 (amyloid beta precursor protein binding family B member 1)
- GBA3 (glucosylceramidase beta 3 (gene/pseudogene))
- LY96 (lymphocyte antigen 96)
- PRB3 (proline rich protein BstNI subfamily 3)
- TAF15 (TATA-box binding protein associated factor 15)
- CHST8 (carbohydrate sulfotransferase 8)
- BST1 (bone marrow stromal cell antigen 1)
- POMT2 (protein O-mannosyltransferase 2)
- TRMT2A (tRNA methyltransferase 2A)
- OSR2 (odd-skipped related transciption factor 2)
- PRAF2 (PRA1 domain family member 2)
- CLDN14 (claudin 14)
- KRT24 (keratin 24)
- OLFML3 (olfactomedin like 3)
- IPO8 (importin 8)
- ARRB2 (arrestin beta 2)
- CYP26B1 (cytochrome P450 family 26 subfamily B member 1)
- ATP7B (ATPase copper transporting beta)
- FAM120C (family with sequence similarity 120 member C)
- SETBP1 (SET binding protein 1)
- VPS33A (VPS33A core subunit of CORVET and HOPS complexes)
- TINAGL1 (tubulointerstitial nephritis antigen like 1)
- RNF208 (ring finger protein 208)
- TCTN1 (tectonic family member 1)
- PRSS22 (serine protease 22)
- DSCAM (DS cell adhesion molecule)
- SCN10A (sodium voltage-gated channel alpha subunit 10)
- PRR3 (proline rich 3)
- THRAP3 (thyroid hormone receptor associated protein 3)
- DRD1 (dopamine receptor D1)
- NPM3 (nucleophosmin/nucleoplasmin 3)
- ADGRF1 (adhesion G protein-coupled receptor F1)
- EPN3 (epsin 3)
- SLC1A7 (solute carrier family 1 member 7)
- HROB (homologous recombination factor with OB-fold)
- CST4 (cystatin S)
- POLR3D (RNA polymerase III subunit D)
- TAC3 (tachykinin precursor 3)
- CXCL3 (C-X-C motif chemokine ligand 3)
- PRR7 (proline rich 7, synaptic)
- LSM14B (LSM family member 14B)
- PLAAT4 (phospholipase A and acyltransferase 4)
- GRIP2 (glutamate receptor interacting protein 2)
- PGGT1B (protein geranylgeranyltransferase type I subunit beta)
- ARPIN (actin related protein 2/3 complex inhibitor)
- FOXO4 (forkhead box O4)
- B3GNT4 (UDP-GlcNAc:betaGal beta-1,3-N-acetylglucosaminyltransferase 4)
- DGKE (diacylglycerol kinase epsilon)
- HHIPL2 (HHIP like 2)
- GSTT2 (glutathione S-transferase theta 2 (gene/pseudogene))
- GPR183 (G protein-coupled receptor 183)
- H2AC11 (H2A clustered histone 11)
- SPRR1B (small proline rich protein 1B)
- LSP1 (lymphocyte specific protein 1)
- R3HCC1L (R3H domain and coiled-coil containing 1 like)
- PODXL2 (podocalyxin like 2)
- PAX9 (paired box 9)
- FLT4 (fms related receptor tyrosine kinase 4)
- OSMR (oncostatin M receptor)
- PCOTH (prostate and testis expressed opposite C1QTNF9B and MIPEP)
- PICK1 (protein interacting with PRKCA 1)
- ELOA2 (elongin A2)
- IRAK4 (interleukin 1 receptor associated kinase 4)
- VPS35L (VPS35 endosomal protein sorting factor like)
- HCG9 (HLA complex group 9)
- WNT7A (Wnt family member 7A)
- RARS1 (arginyl-tRNA synthetase 1)
- OGFRL1 (opioid growth factor receptor like 1)
- CMKLR2 (chemerin chemokine-like receptor 2)
- ELOVL4 (ELOVL fatty acid elongase 4)
- CST6 (cystatin E/M)
- MUC3B (mucin 3B, cell surface associated)
- FKBP10 (FKBP prolyl isomerase 10)
- PIK3R5 (phosphoinositide-3-kinase regulatory subunit 5)
- HDAC11 (histone deacetylase 11)
- STRA6 (signaling receptor and transporter of retinol STRA6)
- PITPNM1 (phosphatidylinositol transfer protein membrane associated 1)
- PDPR (pyruvate dehydrogenase phosphatase regulatory subunit)
- CATSPERZ (catsper channel auxiliary subunit zeta)
- CEBPA (CCAAT enhancer binding protein alpha)
- NPY1R (neuropeptide Y receptor Y1)
- LILRA6 (leukocyte immunoglobulin like receptor A6)
- TUBB2B (tubulin beta 2B class IIb)
- SOX12 (SRY-box transcription factor 12)
- HDAC7 (histone deacetylase 7)
- PFKFB4 (6-phosphofructo-2-kinase/fructose-2,6-biphosphatase 4)
